Organism: Homo sapiens
Source: Harmonizome dataset Tahoe Therapeutics Tahoe 100M Perturbation Atlas
Set type: drug perturbation
Association: gene-drug perturbation associations by differential expression of gene following drug perturbation
Measurement: gene expression by RNA-seq

Increased expression (100):
NKD1, PABPC1, EEF2, HSP90AB1, PCLO, CANX, HSP90B1, ITPR2, SNX9, ARHGEF12, POLR2A, P4HA1, SERPINE1, DSPP, AHNAK, SLC2A3, ZNF292, SYT1, EZR, XPO1, SLC2A1, RASSF6, PROX1, ENO1, OGA,
HNRNPA1, EIF4G2, EEF1A1, PTPN14, GARS1, P4HB, KMT2E, SETD5, GFPT1, ETNK1, TTC3, UBA6, ZFR, ATXN1, MYCBP2, JMJD1C, SF3B1, PPFIBP1, RPS6KA3, AOPEP, TMEM41B, TNS4, RERE, HSPD1, TPM3,
GOLGA4, FOXP1, EPRS1, BRWD3, WDFY2, CEMIP2, TNFRSF10B, TXNIP, CEMIP, UBC, CMAS, CDK8, STAG2, OGT, MYH9, ROBO1, WAC, SLC7A11, RUNX1, USP3, EPB41, DDIT4, H1-0, HSPA8, SPRED2,
PCM1, NT5C3A, KDM2A, ARRDC3, TOP2A, CD46, EIF1, SPATA13, ITGB1, KDM7A, MACC1, PHF21A, SBF2, VGLL4, YTHDC1, KMT2C, FXR1, RAB6A, TBC1D23, UTRN, MAN1A1, MAP1B, SCAF11, AFDN, RBPJ

Decreased expression (100):
- ROBO2 (roundabout guidance receptor 2)
- NAV2 (neuron navigator 2)
- TMSB10 (thymosin beta 10)
- CDH13 (cadherin 13)
- SDK1 (sidekick cell adhesion molecule 1)
- HSP90AA1 (heat shock protein 90 alpha family class A member 1)
- AKAP12 (A-kinase anchoring protein 12)
- ASPH (aspartate beta-hydroxylase)
- INTS6 (integrator complex subunit 6)
- VCL (vinculin)
- ANO1 (anoctamin 1)
- TPT1 (tumor protein, translationally-controlled 1)
- SKAP1 (src kinase associated phosphoprotein 1)
- CCND1 (cyclin D1)
- PTPRN2 (protein tyrosine phosphatase receptor type N2)
- FRMD5 (FERM domain containing 5)
- ADGRL2 (adhesion G protein-coupled receptor L2)
- WWOX (WW domain containing oxidoreductase)
- ZBTB20 (zinc finger and BTB domain containing 20)
- RPLP1 (ribosomal protein lateral stalk subunit P1)
- RPS24 (ribosomal protein S24)
- RPL23 (ribosomal protein L23)
- RPL35A (ribosomal protein L35a)
- PTMA (prothymosin alpha)
- GBE1 (1,4-alpha-glucan branching enzyme 1)
- MRPS6 (mitochondrial ribosomal protein S6)
- SLC5A3 (solute carrier family 5 member 3)
- RAD51B (RAD51 paralog B)
- SLC38A2 (solute carrier family 38 member 2)
- CDK6 (cyclin dependent kinase 6)
- TAS2R14 (taste 2 receptor member 14)
- AGAP1 (ArfGAP with GTPase domain, ankyrin repeat and PH domain 1)
- MT2A (metallothionein 2A)
- HMGA1 (high mobility group AT-hook 1)
- ZSWIM6 (zinc finger SWIM-type containing 6)
- TRIO (trio Rho guanine nucleotide exchange factor)
- RABGEF1 (RAB guanine nucleotide exchange factor 1)
- MYOF (myoferlin)
- UBAP2 (ubiquitin associated protein 2)
- RPL37A (ribosomal protein L37a)
- FHIT (fragile histidine triad diadenosine triphosphatase)
- NTSR1 (neurotensin receptor 1)
- TRMT11 (tRNA methyltransferase 11)
- RPS19 (ribosomal protein S19)
- LDHA (lactate dehydrogenase A)
- FLNB (filamin B)
- RPL9 (ribosomal protein L9)
- IMMP2L (inner mitochondrial membrane peptidase subunit 2)
- VIM (vimentin)
- DOCK9 (dedicator of cytokinesis 9)
- CDKAL1 (CDKAL1 threonylcarbamoyladenosine tRNA methylthiotransferase)
- ACTG1 (actin gamma 1)
- BACE2 (beta-secretase 2)
- EXOC4 (exocyst complex component 4)
- RCOR1 (REST corepressor 1)
- HMGB1 (high mobility group box 1)
- SPTAN1 (spectrin alpha, non-erythrocytic 1)
- DDX17 (DEAD-box helicase 17)
- HNRNPA2B1 (heterogeneous nuclear ribonucleoprotein A2/B1)
- HNRNPU (heterogeneous nuclear ribonucleoprotein U)
- ATRX (ATRX chromatin remodeler)
- RPL38 (ribosomal protein L38)
- FUS (FUS DNA/RNA binding protein)
- GNB1 (G protein subunit beta 1)
- HNRNPH1 (heterogeneous nuclear ribonucleoprotein H1)
- TIAM2 (TIAM Rac1 associated GEF 2)
- RPS23 (ribosomal protein S23)
- ACTN1 (actinin alpha 1)
- GMDS (GDP-mannose 4,6-dehydratase)
- SPDYA (speedy/RINGO cell cycle regulator family member A)
- NABP1 (nucleic acid binding protein 1)
- HDAC4 (histone deacetylase 4)
- SORBS1 (sorbin and SH3 domain containing 1)
- RPL12 (ribosomal protein L12)
- CD44 (CD44 molecule (IN blood group))
- SLC16A3 (solute carrier family 16 member 3)
- RPLP2 (ribosomal protein lateral stalk subunit P2)
- RFC3 (replication factor C subunit 3)
- TIMP2 (TIMP metallopeptidase inhibitor 2)
- RPL26 (ribosomal protein L26)
- VOPP1 (VOPP1 WW domain binding protein)
- FARP1 (FERM, ARH/RhoGEF and pleckstrin domain protein 1)
- RPS20 (ribosomal protein S20)
- CSMD3 (CUB and Sushi multiple domains 3)
- RPL31 (ribosomal protein L31)
- NOP56 (NOP56 ribonucleoprotein)
- APOLD1 (apolipoprotein L domain containing 1)
- COMMD10 (COMM domain containing 10)
- PCNX4 (pecanex 4)
- LRMDA (leucine rich melanocyte differentiation associated)
- PDE4D (phosphodiesterase 4D)
- RCC1 (regulator of chromosome condensation 1)
- CDK13 (cyclin dependent kinase 13)
- LASP1 (LIM and SH3 protein 1)
- NCEH1 (neutral cholesterol ester hydrolase 1)
- PRKAR1B (protein kinase cAMP-dependent type I regulatory subunit beta)
- GLI3 (GLI family zinc finger 3)
- RPL34 (ribosomal protein L34)
- ABR (ABR activator of RhoGEF and GTPase)
- EIF5B (eukaryotic translation initiation factor 5B)

Gene list: Benztropine (mesylate)_SW480
Benztropine (mesylate) perturbation in SW480 cell line (Tahoe Therapeutics)
